Organism: Homo sapiens
Source: CM4AI KOLF21J CRISPRi Gene Perturbation Atlas, Harmonizome

Up-regulated genes (210):
SEPTIN12, STMND1, SLC26A3, ERVV-2, ZNF561, NKX2-6, NT5C1B, H2AJ, MUC1, AGXT2, ARMCX5-GPRASP2, PIERCE2, PLA2G1B, GPNMB, TTC22, MYADML2, SPMIP11, SPAM1, S100A2, BCORL1, CDC20B, MYO1A, TRAF5, TUT1, CXCL14,
TIGIT, SACK1A, ACP2, MBD3L3, EFEMP2, SLCO1C1, THEMIS, PLA2G4E, PCSK9, MLC1, COX7A1, SPTLC3, MLF1, ZNF853, STX11, SLC6A3, PRR23A, EGFR, STAC3, DNAAF8, KCNU1, ALOX15B, IRF5, POLR2J, FAH,
ZBTB10, LHX4, MIXL1, ZNG1E, NPFFR1, STOML3, GREM2, APOL1, TIMM50, RPL27A, PSMA8, NEU4, SQSTM1, GFY, FLYWCH2, NUTM2A, NPY2R, ZMAT4, MUC12, ANAPC4, MAS1, MSMP, EEA1, FRG2C, RRAD,
ADCY4, TRAPPC3L, SULT2B1, AKR1D1, EXTL1, NPHS1, OR52E5, PRR4, C3orf80, ANXA13, TSSK6, HGF, AKR1B10, TLE6, CD300A, FAM131C, FGF16, OXGR1, MYO1G, PNOC, MYL10, ASGR2, SLC7A4, CIMAP1A, ITGB7,
IL1R1, CSGALNACT1, DIRAS2, NAA11, KLHL34, CD28, CD5, LOC107986837, IKBIP, OTOA, TP53AIP1, PGA5, GALNT9, SOSTDC1, OR51Q1, TNFSF14, TBX20, PCDH12, BRD4, DCLRE1C, SELP, APBB1IP, TMEM170A, MLANA, PLA2G10,
ACR, ECM1, MT3, HBB, HLA-DMB, CA2, TREH, BAAT, KLF2, SAMD11, BCAR1, TECPR2, GAD1, ANK1, GPRC5A, TCEAL1, MIA, POU2F2, PEBP4, GARIN6, LEF1, C2CD4A, MUC7, FAM32A, BMP4,
CD52, F2, SLIRP, RTL8A, MAML1, COLEC10, ZNF703, PCDHAC2, HAMP, NOD2, NDUFA2, ADGRG7, MAP3K7, CTAG2, ARHGDIA, SERPINB3, RTL5, TMPRSS13, PPP1R3C, GRAP2, GSG1, ST13, H3C13, THSD1, TMEM217,
TRPC7, OVCH2, TRIM45, KCNH3, TGM2, PHF11, ASAH2, DRD4, PTPRC, NTRK1, NKD1, ZMYND12, GPR101, COX6B1, CLCNKA, CIST1, NEIL1, ACOT1, TMC8, PNLIPRP2, PALMD, NUDT18, GTSF1, PCDHA6, DYDC2,
CCNB3, OAS1, ZMYND10, SIRPD, KCNN4, TLR7, PDXP, SLC28A2, SEPTIN14, SH2D1B

Silenced gene: ITFG2
